Organism: Homo sapiens
Source: Enrichr library LINCS L1000 Chem Pert
Set type: genes differentially expressed after treatment with a drug or compound
Resource: https://clue.io/

Up-regulated or higher (91):
- CRLF1 (cytokine receptor like factor 1)
- AKAP9 (A-kinase anchoring protein 9)
- ARMH3 (armadillo like helical domain containing 3)
- KDM6A (lysine demethylase 6A)
- LHCGR (luteinizing hormone/choriogonadotropin receptor)
- CD33 (CD33 molecule)
- CEP164 (centrosomal protein 164)
- LTA (lymphotoxin alpha)
- ALG6 (ALG6 alpha-1,3-glucosyltransferase)
- MRPS16 (mitochondrial ribosomal protein S16)
- HESX1 (HESX homeobox 1)
- BTD (biotinidase)
- BLTP1 (bridge-like lipid transfer protein family member 1)
- H4C4 (H4 clustered histone 4)
- ARHGAP22 (Rho GTPase activating protein 22)
- VWA7 (von Willebrand factor A domain containing 7)
- NR4A2 (nuclear receptor subfamily 4 group A member 2)
- ALDH6A1 (aldehyde dehydrogenase 6 family member A1)
- KAZALD1 (Kazal type serine peptidase inhibitor domain 1)
- BLOC1S1 (biogenesis of lysosomal organelles complex 1 subunit 1)
- CXCR3 (C-X-C motif chemokine receptor 3)
- ADRA1A (adrenoceptor alpha 1A)
- BCAT1 (branched chain amino acid transaminase 1)
- CPA2 (carboxypeptidase A2)
- GOSR2 (golgi SNAP receptor complex member 2)
- KCNA10 (potassium voltage-gated channel subfamily A member 10)
- IL16 (interleukin 16)
- CD24 (CD24 molecule)
- GYPA (glycophorin A (MNS blood group))
- CD8B (CD8 subunit beta)
- ZNF410 (zinc finger protein 410)
- CBX8 (chromobox 8)
- CLOCK (clock circadian regulator)
- ACOX3 (acyl-CoA oxidase 3, pristanoyl)
- ARIH1 (ariadne RBR E3 ubiquitin protein ligase 1)
- HLA-DRA (major histocompatibility complex, class II, DR alpha)
- AGPAT2 (1-acylglycerol-3-phosphate O-acyltransferase 2)
- RPA1 (replication protein A1)
- TRAPPC11 (trafficking protein particle complex subunit 11)
- HERC6 (HECT and RLD domain containing E3 ubiquitin protein ligase family member 6)
- FAM131B (family with sequence similarity 131 member B)
- DDX19A (DEAD-box helicase 19A)
- RAB11B (RAB11B, member RAS oncogene family)
- COX7C (cytochrome c oxidase subunit 7C)
- P2RY2 (purinergic receptor P2Y2)
- IDH3A (isocitrate dehydrogenase (NAD(+)) 3 catalytic subunit alpha)
- ALG12 (ALG12 alpha-1,6-mannosyltransferase)
- ANGEL2 (angel homolog 2)
- PSMD14 (proteasome 26S subunit, non-ATPase 14)
- CALCRL (calcitonin receptor like receptor)
- VAPB (VAMP associated protein B and C)
- RBCK1 (RANBP2-type and C3HC4-type zinc finger containing 1)
- ZWINT (ZW10 interacting kinetochore protein)
- RAI14 (retinoic acid induced 14)
- RSU1 (Ras suppressor protein 1)
- C2CD2L (C2CD2 like)
- CPNE6 (copine 6)
- CYLD (CYLD lysine 63 deubiquitinase)
- ZNF83 (zinc finger protein 83)
- PHC1 (polyhomeotic homolog 1)
- H2AZ1 (H2A.Z variant histone 1)
- RPS6 (ribosomal protein S6)
- RRP12 (ribosomal RNA processing 12 homolog)
- BLNK (B cell linker)
- IL22RA1 (interleukin 22 receptor subunit alpha 1)
- AGRN (agrin)
- DCAF15 (DDB1 and CUL4 associated factor 15)
- ARL4C (ARF like GTPase 4C)
- BABAM2 (BRISC and BRCA1 A complex member 2)
- CBX7 (chromobox 7)
- PTMA (prothymosin alpha)
- GAP43 (growth associated protein 43)
- MEAK7 (MTOR associated protein MEAK7)
- P2RY14 (purinergic receptor P2Y14)
- B9D2 (B9 domain containing 2)
- ANK2 (ankyrin 2)
- NPHS1 (NPHS1 adhesion molecule, nephrin)
- CD4 (CD4 molecule)
- ADAM20 (ADAM metallopeptidase domain 20)
- NRCAM (neuronal cell adhesion molecule)
- CDC45 (cell division cycle 45)
- AURKA (aurora kinase A)
- KRT5 (keratin 5)
- BNIP3 (BCL2 interacting protein 3)
- ARHGAP29 (Rho GTPase activating protein 29)
- NPEPL1 (aminopeptidase like 1)
- GAS2L1 (growth arrest specific 2 like 1)
- ASCC1 (activating signal cointegrator 1 complex subunit 1)
- GP9 (glycoprotein IX platelet)
- ASCL1 (achaete-scute family bHLH transcription factor 1)
- MYC (MYC proto-oncogene, bHLH transcription factor)

Down-regulated or lower (73):
CNDP2 ZNF10 RAB3GAP1 ACHE FUT3 SPICE1 EML3 ANGPTL2 TBC1D9 HFE USP6NL HSPH1 KIF14 RFC2 PRDX6 ATOSB AKIRIN2-AS1 SRC ZNF586 PLSCR4 TRMT5 CENPC DPYSL3 JPT2 H2AZ2
BPESC1 NR0B2 DIP2C PCLAF CDC42EP2 SPAG7 CACNA1I ATP6V0C RBKS FCER1G DNAH6 SMYD3 ABCF2 BCR CD40 EIF1AX EYA2 PSMD2 CLK4 SPINK2 CTF1 DMTF1 COPZ2 CDK11A DDX4
GPD2 FTCD CLDN7 COPB2 NR0B1 DKC1 ATP2C1 ERG28 CDK5RAP2 TCERG1 SMNDC1 C3 SH3BP5 TM4SF1 FKBP4 TP53BP2 NOSIP CYLD KLHL21 GAPDH NUSAP1 TMEM97 TBC1D1

Gene set: CPC006 SW620 6H-16-hydroxytriptolide-0.08
